# DCLRE1C

Organism: Homo sapiens
Source: Harmonizome dataset LINCS L1000 CMAP CRISPR Knockout Consensus Signatures
Set type: gene perturbation
Association: gene-gene associations by differential expression of gene A following perturbation of gene B
Measurement: gene expression by L1000 assay

DNA cross-link repair 1C. This gene encodes a nuclear protein that is involved in V(D)J recombination and DNA repair. The encoded protein has single-strand-specific 5'-3' exonuclease activity; it also exhibits endonuclease activity on 5' and 3' overhangs and hairpins. The protein also functions in the regulation of the cell cycle in response to DNA damage. Mutations in this gene can cause Athabascan-type severe combined immunodeficiency (SCIDA) and Omenn syndrome. Alternative splicing results in multiple transcript variants. [provided by RefSeq, Jan 2014] (NCBI Entrez Gene Database, 64421)

Increased expression (248):
SSBP2, SERPINA1, MMP1, AKR1C3, S100P, NFATC3, MAGEA3, F13A1, DPYD, COL15A1, CSRP3, SLC24A3, NPL, ANPEP, COPS7A, PDGFC, CDC20, A2M, TNS3, CD14, PFN2, SCGB1D2, TXLNA, ALOX5, STAB1,
PEG3, KRT19, SERPINF1, FCGR2A, RIN2, ANXA5, KRT7, DMXL2, LOXL1, ID1, SNAI2, GOLM1, KANK2, RALB, CCL13, SELENOP, FCGR2B, C1QB, CTSK, COG7, REXO2, WT1, PEG10, XPO7, PPP1R3C,
PLTP, PSCA, CLEC7A, MEIS1, SCGB2A1, KRT18, IGFBP5, CP, DAAM2, HSD17B2, LYZ, DAPK1, SPON2, PNMA1, ATP6V1C1, HOXB2, COL6A2, PDGFD, PAFAH1B1, CPB1, HPGD, C1QA, PLEKHA5, SULT1C2, MAF,
NOTCH2, AMIGO2, MITF, HSPA6, FN1, DPYSL2, ZNF185, ABCG1, DLK1, MS4A4A, KAZN, NOTCH2NLA, SPARCL1, PLXNC1, BAD, KCTD12, FGFR3, SERINC5, COL6A3, TGFBI, UAP1, ZWINT, NEAT1, GAREM1, CPM,
RGS2, PDGFRA, CRISP3, MUC5B, COL4A5, AKR1C1, CBX1, CLDN10, MIR22HG, SLC38A6, SIDT2, UPK1B, MMP2, CD40, FGL2, AHR, CA2, HOPX, PLCB1, SGMS1, COL21A1, DLG5, SPON1, ABCD3, RNASE1,
SLC20A1, JAG1, PPARG, ATXN1, CTSH, PMP22, NCALD, MAGED1, CCL18, EPS15, CDC42EP3, CCNG2, MAN2A1, PHACTR2, MS4A6A, CCR1, ESR1, VSIG4, IRS1, ATP6V1B2, CYB5R1, HHEX, TWIST1, EMX2, CDH11,
SDC2, TMEM267, VCAM1, THY1, STX6, CHN1, CYP4B1, SMPDL3A, PPP3CA, CXCL9, PTPRN2, FAM3C, NCOA1, TASOR2, TDO2, ENC1, GARS1, RUFY2, SERPINA5, CPD, OSR2, APLP2, FCGR3B, CLU, GALNT3,
DUSP5, RNF19B, CTSE, CPE, SCAF4, DICER1, SLC31A2, CEP15, RAB2A, ANXA10, CLEC4A, MBOAT7, CXCL10, CCL2, GCLM, TYMP, SPINT2, COG5, CD9, TBL1X, ADORA3, ANGPT1, TAX1BP3, PLPP3, ADAM28,
HCRT, CEACAM6, CLIC2, FRY, FKBP1B, SKAP2, HIC2, MUC16, EDNRA, RAB1A, TRIM29, ADGRG2, ZNF331, RCBTB2, FXYD3, IGF1, GRIA2, DSE, RBBP8, NAIP, RBM47, GPNMB, FUCA1, BRCA1, SGCE,
NAA40, GULP1, PRNP, MXRA5, PCNA, RDX, S100A11, AHNAK, MAGEA12, SNX7, MAP4K3, NDNF, PTGER4, YTHDC2, HSPA1A, S100A9, CKS2, HNMT, ACSL1, ST3GAL5, FBXL7, TM4SF1, EGFL6

Decreased expression (249):
IFITM1, RNF167, CHAC1, IFI6, CEMIP, NRN1, IFITM2, S100A7, CASP2, BMP4, ISG15, IFITM3, SLC5A6, DHRS3, SOX11, CSGALNACT1, NVL, SORBS1, EIF5A, TNFAIP3, BST2, AREG, LCN2, ADD3, LCP1,
TUBB2B, PENK, LEFTY1, PLK1, EFNA1, PTGES, ATF3, SLC1A1, HERC6, LAMP3, TMED9, FABP7, CIAO3, BAMBI, E2F2, ATP10B, ALDH1A3, UBE2L6, CRABP1, LRRN3, SV2A, FLOT2, BAX, OPHN1, IFIT1,
EMP2, SRC, LINC00623, CCNI, RETREG1, TAF10, USP18, ZIC1, LGALS13, HNRNPL, SP110, GPA33, IFRD2, TNIP1, DEGS1, NES, ETFB, PUF60, STMN2, DPEP1, RPS6KA1, SELL, RARRES1, POLR2I, EIF4EBP1,
EIF3F, JPT2, RCAN1, FXYD5, F12, HIGD2A, BPHL, AZGP1, FABP1, MVP, MUC2, IL7R, AGPAT1, GNAS, H1-10, CES1, ASS1, FUS, SLC4A4, ACOX2, MSL1, SDC1, RNF43, PDZD2, ARHGAP15,
BIN1, TMEFF1, OLFM4, ARID4A, THNSL2, DEFB4A, COL9A2, SMARCD2, GSTT1, ADIPOQ, ERAP2, CALB1, IFIT5, H1-0, IER2, GYPC, TARP, SERPINB6, CTH, SCD5, ERP29, GNAL, BMERB1, PSMB8, SELENOW,
PDCD4, TAC1, LSM5, MPO, SNCA, ITGB3, PDIA3, HERC5, CAMTA1, COL9A3, FAM171A1, DDB2, FPGS, MX1, GAP43, SLC67A1, TECR, DEFA6, SYBU, NKX2-1, LRP4, PROX1, PEBP1, AKAP12, SEMA3B,
GPM6A, GRINA, ALDOA, HPD, ILK, DLX2, LIF, EIF2S3, SORBS3, CD27, SPINK4, CALR, ACTC1, GATM, TALDO1, INHBA, MOAP1, CDH17, CRYAB, KLK5, CSRP2, TARBP1, IER3, TNNC1, FBXO11,
NDRG1, PCBP4, TNFRSF12A, SLC12A2, FLRT3, EPN2, PMEPA1, TIMP4, NSG1, DDR2, PDE4B, CDH2, AUTS2, PIGP, GATA6, GATD3, ZYX, SHFL, TG, PAN2, CNN2, ALCAM, MRPL23, CST7, NELL2,
TMEM87A, KHDRBS3, LGALS4, GPX4, SRPX2, GTF3A, PIEZO1, KLK10, TMOD1, SF3A2, ZBTB18, PLIN1, PGAP2, PLEKHA4, NFIL3, COX4I1, OASL, PPIB, CUEDC2, RFNG, SRD5A1, ATP5F1D, ADM, ANXA3, SIGIRR,
HMGA1, EHHADH, PCCA, KRT17, L1TD1, HAS1, FOSB, RPS27L, SCD, NR1I2, NUDT9, EEF1D, STRA6, DDIT4, CRK, SIRT3, EPPK1, CARHSP1, STX10, DUOX2, IKBKE, ATP9A, CEP70, MSRB2

Link: https://ncbi.nlm.nih.gov/gene/64421
